Gene list: LJP008 A549 24H-ABT-737-10
Species: Homo sapiens
Database: Enrichr library LINCS L1000 Chem Pert
Set type: genes differentially expressed after treatment with a drug or compound
Resource: https://clue.io/

Up-regulated or higher (10):
- SCNN1A (sodium channel epithelial 1 subunit alpha)
- KDELR3 (KDEL endoplasmic reticulum protein retention receptor 3)
- REXO2 (RNA exonuclease 2)
- AGR2 (anterior gradient 2, protein disulphide isomerase family member)
- NUPR1 (nuclear protein 1, transcriptional regulator)
- NUCB2 (nucleobindin 2)
- CREB3L2 (cAMP responsive element binding protein 3 like 2)
- ELOVL5 (ELOVL fatty acid elongase 5)
- ASNS (asparagine synthetase (glutamine-hydrolyzing))
- SUPV3L1 (Suv3 like RNA helicase)

Down-regulated or lower (10):
CDKN1A CXCL8 DACH1 DPYSL3 EPHA3 GLIPR1 HES1 PCSK1 QPCT VDAC1
